# PLA2G3

Organism: Homo sapiens
Source: Harmonizome dataset CM4AI KOLF21J CRISPRi Gene Perturbation Atlas
Set type: gene perturbation
Association: gene-gene perturbation associations by differential expression of gene A following perturbation of gene B
Measurement: gene expression by RNA-seq

phospholipase A2, group III. This gene encodes a protein that belongs to the secreted phospholipase A2 family, whose members include the bee venom enzyme. The encoded enzyme functions in lipid metabolism and catalyzes the calcium-dependent hydrolysis of the sn-2 acyl bond of phospholipids to release arachidonic acid and lysophospholipids. This enzyme acts as a negative regulator of ciliogenesis, and may play a role in cancer development by stimulating tumor cell growth and angiogenesis. This gene is associated with oxidative stress, and polymorphisms in this gene are linked to risk for Alzheimer's disease. [provided by RefSeq, Apr 2014] (NCBI Entrez Gene Database, 50487)

Increased expression (260):
SHISA8 GALR3 CFAP61 LDHAL6A SCNN1D SPACDR ZNF804B PRSS50 CFAP119 IRF8 HORMAD2 CLEC19A PEAR1 EBF2 VCX TAMALIN KLLN APOBEC3H GFI1B RGS8 CRX PADI4 ZNF831 ANGPTL7 NOTUM
TF CFAP90 OR14A16 CARD6 KLRK1 CD6 DNAH2 TLR3 OVOL1 NAGLU SLC12A3 KLRF1 NPIPA7 C1QL2 COPZ2 NUDT18 HBM SLC37A2 PIWIL3 CRYAA SPDYE2B BANF2 KIF19 TACR2 TAS2R3
DBH CDKN2A SMCO1 PRSS22 TLDC2 RTP3 ZAR1L CDK5R2 GEMIN5 RGPD3 TBX3 PVRIG OR2A25 CABP4 RSPH6A IL22RA1 ERAS P2RY2 BSND OR52H1 GPR52 CHRND PIGA VTN CLEC12A
TXLNB HLF NYAP2 LOC390937 LOC107986837 OAS2 OR2AJ1 APOBEC4 OR11A1 FLI1 NEU4 RSPO3 CATSPERD LRG1 FOXR1 SLC25A45 RRAS CYP2F1 TNFSF15 UNC13C CNTNAP4 SOX14 HES7 MIA TTC36
CALHM3 TTC16 PLPP4 SPATA9 CTXN2 ADRA1B LY96 GDPD5 DMRT1 COMP ISL1 ZAR1 SLC6A12 MEFV TRIM55 CAVIN2 C2CD4A IFITM5 SQOR PRH2 SOSTDC1 NCR3 CLEC18B CLEC18A NPY2R
TTC24 KIF1C-AS1 ART1 SPMIP10 ITGAD CPHXL NFILZ PSG3 QRFP TRIM7 EDC4 LY6G6D DEFB131B CHCT1 KCNA4 SPEF1 PNPLA1 TMIGD2 REP15 AGR2 DMTN SPATA22 LMNTD1 CMTM5 OR8H1
CARD9 POU3F2 TMEM156 ATP6V0D2 TMEM45B ANKRD2 SNTN RHAG CLEC6A ABCA8 PLA2G4E ZNF366 CEACAM8 ADGRA1 SPANXC CRYBB3 CPSF4L ANKRD60 NOX1 PCP2 ST6GALNAC1 EFCAB9 RAD51AP2 CCL25 KCNK9
AKR1B15 CH25H SHOX2 ELOVL3 AANAT EDN3 TBC1D10C ERICH2 FBXW8 TANGO6 PCDHB9 ABCC2 NRG2 ADGRG3 COMMD5 KIAA1586 B4GALT1 IL1RAPL1 DACT3 PGAM2 GDPD4 ZNF165 CHMP1A QTMAN NYAP1
TTC13 UNKL RICTOR GAR1 PM20D1 CKS1B DOK7 RASD2 TTPA H3C4 ALDH9A1 ESRRG ZNF696 LTAP1 MAGOH UBE2U EDARADD PPP1R26 PUM2 ADGRL1 CELF6 CYB561 SERPINB1 AURKB VLDLR
PPP3CB FBXO15 SYCP1 POU2F1 ITGA5 H4C3 RIMS4 SMIM30 RNPS1 TMEM266 SOX11 ACOT7 PRMT1 NUP98 NUDT1 OLFM2 NAA10 MYEF2 TMEM114 CEPT1 H2BC5 SORT1 ZKSCAN1 CRACD PKP4
STAG1 USP13 TTC14 ZNF462 TRAF2 ARHGAP19 L1TD1 CLTC TRIM26 MSTO1

Decreased expression (140):
- PRSS53 (serine protease 53)
- CEBPA (CCAAT enhancer binding protein alpha)
- UQCRH (ubiquinol-cytochrome c reductase hinge protein)
- PARP10 (poly(ADP-ribose) polymerase family member 10)
- SLC16A14 (solute carrier family 16 member 14)
- MAFF (MAF bZIP transcription factor F)
- MAGEB17 (MAGE family member B17)
- CES3 (carboxylesterase 3)
- TMEM229A (transmembrane protein 229A)
- KLHL36 (kelch like family member 36)
- COL19A1 (collagen type XIX alpha 1 chain)
- SLA2 (Src like adaptor 2)
- CXCL14 (C-X-C motif chemokine ligand 14)
- LRRIQ3 (leucine rich repeats and IQ motif containing 3)
- TGFB3 (transforming growth factor beta 3)
- NAP1L5 (nucleosome assembly protein 1 like 5)
- GH2 (growth hormone 2)
- MYOM2 (myomesin 2)
- SLC22A13 (solute carrier family 22 member 13)
- CCL5 (C-C motif chemokine ligand 5)
- PBDC1 (polysaccharide biosynthesis domain containing 1)
- HARBI1 (harbinger transposase derived 1)
- HGF (hepatocyte growth factor)
- GFRA3 (GDNF family receptor alpha 3)
- RCBTB2 (RCC1 and BTB domain containing protein 2)
- RASL10A (RAS like family 10 member A)
- TBXA2R (thromboxane A2 receptor)
- TMEM200B (transmembrane protein 200B)
- NBPF10 (NBPF member 10)
- IGSF23 (immunoglobulin superfamily member 23)
- DUSP1 (dual specificity phosphatase 1)
- CDH22 (cadherin 22)
- SYT15 (synaptotagmin 15)
- SERPINB8 (serpin family B member 8)
- SPATA31H1 (SPATA31 subfamily H member 1)
- EIF4E1B (eukaryotic translation initiation factor 4E family member 1B)
- RAD9B (RAD9 checkpoint clamp component B)
- ADRA1D (adrenoceptor alpha 1D)
- ARHGAP15 (Rho GTPase activating protein 15)
- RASAL3 (RAS protein activator like 3)
- LYL1 (LYL1 basic helix-loop-helix family member)
- ANKS4B (ankyrin repeat and sterile alpha motif domain containing 4B)
- PCDH12 (protocadherin 12)
- STK24 (serine/threonine kinase 24)
- VTI1A (vesicle transport through interaction with t-SNAREs 1A)
- HDHD3 (haloacid dehalogenase like hydrolase domain containing 3)
- EFNA1 (ephrin A1)
- MKX (mohawk homeobox)
- TBC1D24 (TBC1 domain family member 24)
- TMEM154 (transmembrane protein 154)
- PDZD8 (PDZ domain containing 8)
- STX10 (syntaxin 10)
- DMPK (DM1 protein kinase)
- PDSS1 (decaprenyl diphosphate synthase subunit 1)
- TNFSF9 (TNF superfamily member 9)
- MAGEL2 (MAGE family member L2)
- ZNF570 (zinc finger protein 570)
- CDV3 (CDV3 homolog)
- ACSF2 (acyl-CoA synthetase family member 2)
- MAP10 (microtubule associated protein 10)
- FUNDC1 (FUN14 domain containing 1)
- ARG2 (arginase 2)
- PRKCI (protein kinase C iota)
- PYROXD2 (pyridine nucleotide-disulphide oxidoreductase domain 2)
- OSBPL10 (oxysterol binding protein like 10)
- GLRX3 (glutaredoxin 3)
- FHIP2A (FHF complex subunit HOOK interacting protein 2A)
- PFKFB3 (6-phosphofructo-2-kinase/fructose-2,6-biphosphatase 3)
- ZNF587 (zinc finger protein 587)
- NCMAP (non-compact myelin associated protein)
- C9orf85 (chromosome 9 open reading frame 85)
- PLEKHB2 (pleckstrin homology domain containing B2)
- GLUD1 (glutamate dehydrogenase 1)
- SMIM26 (small integral membrane protein 26)
- ELOVL2 (ELOVL fatty acid elongase 2)
- SYBU (syntabulin)
- WDR37 (WD repeat domain 37)
- TRO (trophinin)
- GRAMD4 (GRAM domain containing 4)
- PER3 (period circadian regulator 3)
- PLAC8L1 (PLAC8 like 1)
- ZNF383 (zinc finger protein 383)
- DAZAP2 (DAZ associated protein 2)
- EPB41L5 (erythrocyte membrane protein band 4.1 like 5)
- FLNC (filamin C)
- SLC26A3 (solute carrier family 26 member 3)
- FAHD2B (fumarylacetoacetate hydrolase domain containing 2B)
- RANBP9 (RAN binding protein 9)
- CRADD (CARD and death domain containing adaptor protein)
- CCDC137 (coiled-coil domain containing 137)
- CACNA1F (calcium voltage-gated channel subunit alpha1 F)
- SRP19 (signal recognition particle 19)
- APP-DT (APP divergent transcript)
- ATP6V0A4 (ATPase H+ transporting V0 subunit a4)
- TECTA (tectorin alpha)
- IFI6 (interferon alpha inducible protein 6)
- RSAD1 (radical S-adenosyl methionine domain containing 1)
- CTCFL (CCCTC-binding factor like)
- GNMT (glycine N-methyltransferase)
- ELAPOR2 (endosome-lysosome associated apoptosis and autophagy regulator family member 2)
- TDRD7 (tudor domain containing 7)
- TMEM161B (transmembrane protein 161B)
- COL6A2 (collagen type VI alpha 2 chain)
- NUB1 (negative regulator of ubiquitin like proteins 1)
- TMEM74B (transmembrane protein 74B)
- TNNC1 (troponin C1, slow skeletal and cardiac type)
- TTYH2 (tweety family member 2)
- FICD (FIC domain protein adenylyltransferase)
- RNF11 (ring finger protein 11)
- MGAT4B (alpha-1,3-mannosyl-glycoprotein 4-beta-N-acetylglucosaminyltransferase B)
- ATN1 (atrophin 1)
- CALB1 (calbindin 1)
- SNX10 (sorting nexin 10)
- UBAP2L (ubiquitin associated protein 2 like)
- ITPA (inosine triphosphatase)
- SORBS1 (sorbin and SH3 domain containing 1)
- SLC19A3 (solute carrier family 19 member 3)
- ZMYM5 (zinc finger MYM-type containing 5)
- SRPRA (SRP receptor subunit alpha)
- MKKS (MKKS centrosomal shuttling protein)
- BMS1 (BMS1 ribosome biogenesis factor)
- PSPC1 (paraspeckle component 1)
- REDIC1 (regulator of DNA class I crossover intermediates 1)
- P3H1 (prolyl 3-hydroxylase 1)
- ZNF480 (zinc finger protein 480)
- FANCB (FA complementation group B)
- BFSP1 (beaded filament structural protein 1)
- SRSF5 (serine and arginine rich splicing factor 5)
- FAM149B1 (family with sequence similarity 149 member B1)
- RASL10B (RAS like family 10 member B)
- DMAC2L (distal membrane arm assembly component 2 like)
- COPS5 (COP9 signalosome subunit 5)
- AGO1 (argonaute RISC component 1)
- TMEM138 (transmembrane protein 138)
- CCL28 (C-C motif chemokine ligand 28)
- GRK3 (G protein-coupled receptor kinase 3)
- RAB5C (RAB5C, member RAS oncogene family)
- GPC4 (glypican 4)
- SSBP2 (single stranded DNA binding protein 2)
- CTU1 (cytosolic thiouridylase subunit 1)
